Set: GNA12
Species: Homo sapiens
Database: Harmonizome dataset LINCS L1000 CMAP CRISPR Knockout Consensus Signatures
Description: guanine nucleotide binding protein (G protein) alpha 12.  (NCBI Entrez Gene Database, 2768)
Link: https://ncbi.nlm.nih.gov/gene/2768
Set type: gene perturbation
Association: gene-gene associations by differential expression of gene A following perturbation of gene B
Measurement: gene expression by L1000 assay

Increased expression (250):
TOX3, TFPI2, CXCL13, ID1, MAOA, TSPAN8, IFI27, CCL19, SPINK1, COG2, SLC26A2, NVL, GNG11, NRCAM, HMGCS1, EIF5, LPXN, MT1M, AGT, PLA2G2A, PDGFC, TFPI, AMACR, CPE, ID4,
CCL20, DNAJA3, FXYD3, TCIM, FABP1, IL13RA2, GPX2, CLU, LGALS2, GULP1, PRUNE2, CD3D, GEM, CAMK2N1, NBPF10, MAF, ZBTB20, CADM1, C7, SCG5, TFF3, XIC, CST3, ABLIM1, SPARCL1,
IGF1, RELB, LUC7L3, NDFIP1, DUSP6, VWF, PLN, C3, ANK2, LTB, HPGD, NEAT1, SEMA3C, ACSL5, LTBP1, CHN2, ROBO1, UCHL1, COL7A1, KLF10, MOXD1, ADAMTS1, SAT1, ABCA8, FAM13B,
PTPRM, BPHL, CROCCP2, COL14A1, IKBKE, INTS6, AQP3, LIMS1, CD52, AKR1C3, ITGAV, DMTF1, DNAJC12, DCLK1, F2RL1, AKR1C1, TMEM100, ARHGAP29, FBLN1, TCF7, ADIRF, MT1F, LGALS3BP, C1R, LPAR1,
SRPX, CD1E, MYH11, AGR2, ASCL1, KCNS3, CXADR, SFXN3, TSPAN7, KLHL23, CPVL, PDIA3, IFI6, ADAMDEC1, SORBS1, NOTCH2NLA, MEIS1, RGS17, MTMR11, ADH1B, ESR1, WEE1, NDUFB8, KLF4, IL32,
BAG2, PTCH1, PRAME, MTUS1, RHOB, ACKR1, SYBU, AKR1C2, CXCL14, TMEM106B, MFAP4, CCL21, SEMA5A, SI, SNX7, AHR, H2AC8, KRT20, S100A10, GANAB, LCK, HAL, COG5, BCHE, EPCAM,
NAV2, CD99, CYP39A1, WASHC3, KMT5B, EPB41L4B, H2BC5, SDC4, PDGFRA, RGS5, JAG1, CD2, MIR22HG, CHKB, LSM8, OAS1, MACF1, TSC22D1, MCL1, MTTP, TUBB2A, C1orf115, LTBP2, PRKACB, SOBP,
RUFY3, CSNK1A1, OFD1, CLCA1, INPP4B, AMIGO2, AKAP12, HEY1, PLSCR4, CD3E, FERMT2, MICAL2, TXNDC9, EPS8, AKR1B10, DYNC1I2, ELOVL4, ZIC1, IARS2, ABCB1, DST, FILIP1L, RRS1, SULT1A1, KLC1,
BCL11B, PTPRD, NCAM1, ALDH3A2, TXNIP, FBXO28, CA8, NDUFB7, FCGBP, WSB1, ZBTB10, ATP2B4, DSTN, TCF12, SRC, DPYSL3, STK39, CACNA2D2, MVP, PALLD, GTF2H2B, CD46, IL33, CXCL2, HTR2B,
C1S, SPON1, SGK1, TRAF5, PLPP1, PRKRA, PWP1, GUCY1A1, DEGS1, MAP7, TCEAL9, SMPDL3A, RNF128, TAGLN2, PCCA, ZFPM2, FZD10, PURA, NRIP1, SYNE1, IRS2, ITPR3, AOC3, CHD1L, ADH5

Decreased expression (250):
PCNA LTF S100A8 TCN1 PUF60 S100A9 ANXA3 PXDN GABRP KRT14 IFITM2 CA2 IGLL1 ELANE CSTA SLPI CEACAM8 HBD S100A12 MPO CTSG VTCN1 DEFA4 TYMS KRT17
TRIM29 ACSL1 COL11A1 ITGAM TFAP2C IFITM3 MS4A3 IDH2 PROM1 BLVRB CYP1B1 KRT15 EEF1A2 STK10 PLK2 CAMP CDS2 KRT7 ZBTB18 OGFRL1 SNRPB CRABP2 PFKFB3 OXA1L CHST15
CHSY1 BBOX1 CSGALNACT1 ADISSP NID2 LEPR PSMD5 CASP10 PTPRE BPI E2F2 STC2 BOP1 CLTB HEATR1 RFC5 LAPTM5 TRIP6 INSR INHBB ALDH4A1 TPBG NINJ1 CRABP1 FCGR3B
FXYD5 HOXC10 GAS1 FPGS LAT2 OLFML2A LITAF AZU1 CD74 COL5A1 VPREB1 MIA MNDA MAPT ADORA2B PPP1R16B CENPE CHAC1 AHSP SLC4A1 MGAM TIMM9 PRTN3 LAMP5 FOXG1
PLXNC1 PSTPIP2 NEFM CNN2 PGLYRP1 KRT13 ARHGDIB NME4 VAMP1 REEP5 VCAM1 MCM5 CPOX BCR EEF1D FCN1 SUB1 MCM2 STOM TSPAN14 B3GNT2 FCGR2A MMP8 HCRT SUMO3
CRISP3 PIP CSF2RB PCLAF HOXC6 OPN3 HLA-DQA1 NPTX2 MYB CLIP2 DEPTOR CDK2AP1 KLHL2 SCRIB INHBA NHERF1 PARVB GYPC RCAN1 PLIN3 CX3CL1 AHDC1 PRRG1 TLR1 SIRT3
TACSTD2 MTHFD1 EPB41L1 ANPEP LGALS13 OLR1 DNAJC6 H2AX YWHAE LY6E GALNT14 HMBS PRPF4 ACAA1 IRF4 ATP6V1D NCF2 NFE2 BICC1 XYLT1 WASF1 THY1 PRG2 TCF7L1 GTF3A
SF3A2 FZD2 SYNM C5AR1 CDC20 PITX1 PTGS2 PPP1R1A MRPS2 GABRE HPRT1 CLC PNMA8A RREB1 RTN2 SUV39H1 CHI3L1 UGCG STAM MCM4 FEN1 SELL TAGLN BLNK VPREB3
CHST11 PRMT2IP CYC1 LRRC8D SLC43A3 ACAT1 RNASE3 DYSF TTC39A COL18A1 COPS7A FTO DSG3 DRAM1 ZW10 NCF4 EREG RNF24 CYP4B1 CYTL1 ACAD8 KRT5 CTIF MYBPC1 TPM2
TTYH1 NKG7 GPD1L IL1RN SIRPA MCM6 PDE2A GNG7 PLAGL1 OXTR CTR9 ZFHX4 FGF1 CCND2 PDE4A WDR41 IVNS1ABP GSTK1 GALC CTSW XPO7 TNFSF10 TFR2 HLX ASS1
